Gene list: GSE172016 2 V 0 PACLITAXEL HUMAN
Species: Homo sapiens
Database: Enrichr library RummaGEO DrugPerturbations 2025
Study: GSE172016
Set type: genes differentially expressed after treatment with a drug or compound
Resource: https://rummageo.com/

Up-regulated or higher (1221):
NANOS1, CELSR2, CYTH3, CCDC47, ADCY9, SERTAD2, ARMCX6, DEUP1, ZNF146, XK, RND3, FKBP11, XRCC2, RNF150, MAB21L3, AKT2, SLC22A15, DACT1, CMTM6, RYK, NUBP2, HEG1, GON4L, BTBD8, SMCHD1,
NOTCH3, TBC1D30, BLCAP, STK33, ARL16, GBA2, TPTE, COL2A1, HS3ST5, TRAK1, DPF1, PSMD8, C2CD5, BEND3, PDCL2, GPS1, LMO3, PRR15, CYP39A1, RALGPS1, PKN1, ELMO3, SNAPC5, TSPAN12, ANKS1B,
CENPVL1, LRP1B, SLC5A3, ADAMTS15, APBB1, ENPP5, MED9, NFKBID, PHACTR2, FAM174B, NPFFR1, ZNF772, CEBPG, IP6K2, MAP7, DTX4, CPA6, SLC2A9, CYP1A1, BCAS3, MED29, ZNF507, SPTSSB, RNF144A, RPS16,
RAB39B, CLIC5, BRINP1, SEL1L3, H2AJ, ACSS1, ZBED2, LNX1, TACSTD2, PTGR2, SMIM12, SPAG16, SPINT1, ZHX2, KRABD2, SLC12A7, LIX1, TPRG1, CHEK2, SLITRK2, ST6GAL2, SCPEP1, SLC9A4, DDR1, USP18,
PPFIA2, NDST1, GJB3, FCHO2, FREM1, EPS8L1, KMT5B, ACACB, LGALS12, TMOD2, XKR6, TMEM267, GRHL2, ZCWPW1, MYO3B, SLC38A4, CCDC51, KLHL3, DAAM1, BTC, ESRP1, CLIP3, ARHGEF10L, UCHL1, RNLS,
PLEKHA7, ATXN7, PPARGC1B, CPVL, BSPRY, KIF7, CTNNA1, USP21, ANKRD34B, LNP1, PARD3B, BAIAP2, EMSY, KMT2B, LRBA, FNDC10, CRHR1, IFNAR1, RWDD2B, LRP3, KHDC1, CCNP, UGT8, PLA2G12A, THEMIS2,
BMP7, RERE, PPA1, CEP95, FGF9, MGME1, PPP1R13B, ZNF850, ZNF717, PITPNM3, CAPN6, PLEKHG2, EFNA5, MOGAT3, SPDYE15, BRD3OS, EFHD1, SLC44A2, NOTCH2, GFOD1, SUDS3, OTULINL, DSEL, PRKAR2B, FAM81A,
REEP1, C1orf210, NSD1, EIF3M, RAB22A, SLC35F5, STYK1, BCL11B, ANGPTL2, INTS11, HSPH1, MYH14, YES1, SETD6, PI16, TENT5C, GJB6, WDR17, CHST2, PHGDH, NOL9, CASTOR2, ZFP28, CNTFR, TESMIN,
PPM1H, DVL1, FANCF, CLCN4, BMPR1B, IL1RAP, VTCN1, SLC9A8, CORO2A, LMX1B, SPOP, ETNPPL, USP35, FHIP1A, NKX2-1, GPRASP2, CACNA2D2, LRRN1, MBD6, TMPRSS15, PRSS12, CTDSP2, EPM2AIP1, ZNF587B, RAB40A,
RIMS1, MRPS6, ERCC6, RPRD1B, BRD10, PPP2R3A, JAZF1, MKRN3, DENND1B, USP20, FOXO6, GNG2, CDC42BPG, ARHGAP28, STXBP6, EGF, TMC4, ZNF780B, NRG2, LDLR, RASL12, TJP3, LRCH2, CDK12, RHOD,
KRT19, RAB27B, ZNF618, PDE7A, SLC16A7, IL1R2, DOCK8, EGFL6, ABCA1, LHX1, PCDH18, TMEM117, CNOT3, KLHL34, C5AR1, ANXA9, CAPSL, LENG1, PALD1, ZNF607, UBE2L6, C21orf91, NYAP2, DPYSL3, LZIC,
ZNF302, CDH6, CARD16, SLC7A11, PREX1, DAAM2, ATXN1, ZNF222, EMP1, ALS2CL, SPON1, CBX2, AGMAT, HMGCLL1, TPRG1L, PLCL2, SLC27A3, SARS2, MPP7, TMEM125, CPNE4, DDX5, RSKR, NCAM2, GUCY1A1,
GDF11, ERBB3, MPRIP, CMTM4, PDE9A, FAHD1, NDP, RNF152, CACFD1, SLFN13, NTN1, PLSCR2, JAKMIP2, LETMD1, CCDC71L, ZNF585A, CEP104, DNMT3A, ANO5, TSNARE1, AARD, PSMC4, HAUS5, WNK2, SUSD4,
ENKD1, USP25, HSPA1A, NLRP2B, B3GALNT1, COL28A1, BEND7, SYNGR1, NOVA1, ADAMTS1, C3orf62, LTBP3, FAM131A, OSER1, PAX9, SSPN, LURAP1L, BICDL2, CEBPB, MKKS, AGR2, BBX, NTPCR, ST14, LDAH,
SSX2, CTSE, SMOC2, MTX3, TMPRSS3, ANOS1, TMEM184A, PSD4, ESRRB, LSR, ZNF696, AMOTL2, POU2AF3, ELL3, ANKH, ZNF155, SAMD5, SGPP2, VASN, MAPRE2, SMG7, CYB5R2, PGCKA1, TRIM29, PLEKHF1,
SLC38A9, NUDT10, KHDC4, PLEKHG6, CMTM8, ZBTB43, FOXG1, ZNF559, ZNF541, ARHGAP32, ESRP2, UNG, NTRK2, PLPP3, ABCA5, MED21, RGPD2, IGSF1, ATP2B1, DTNA, MARCHF3, FBXL16, GPC6, SEPTIN3, TBX2,
SLC2A12, SLC6A11, TWNK, SOX30, IL1RAPL2, JDP2, CAPRIN1, KCNT2, ERG, NDUFV3, CHST15, PLEKHF2, CHCHD5, SLC9A2, SLC25A46, CDKN1C, RBM38, MSI1, DUSP16, KCNH5, TSPAN2, ZNF516, FNBP1, DDI2, PARP6,
AFDN, ZBTB42, ATP8A1, HMGB3, CACNA1D, FGF18, ACER3, OPRPN, ZFP69, ARMCX5-GPRASP2, MYCL, PCDHAC1, ZNF331, CALCB, SOX5, RCAN1, FGF12, ZNF232, CMTM7, MDK, KSR1, TPGS1, DCAF13, INTS4, TGFBR2,
ARHGAP42, GPR158, CNTNAP2, WBP1L, ROBO2, NR2F1, ZNF704, SACK1F, NUMA1, H3C7, TNFSF10, KCNJ13, H2AC11, ST6GALNAC2, SACK1B, P2RY2, PCLO, ICMT, ZNF571, SUMO2, MARCHF10, ABLIM3, FAM168A, MFSD6, BCAT1,
H1-0, ADAM19, ENPEP, EXPH5, KLHL42, PXMP4, CCDC185, CCNE1, SYK, LLGL2, PHF20L1, ARHGEF17, MEOX1, MACC1, DACH1, PCOLCE2, PTEN, ZBED5, TTC17, PCYT2, CXCL16, EPB41L4A, ZNF567, METRNL, THAP12,
SIGLEC1, NDUFC2, RAP1GAP, SKIC3, CREG1, DYRK1B, TTYH1, MYH3, FGF13, PAX8, GPR157, ANKRD28, RBSN, SLC25A34, OSBPL10, ZNF300, LRFN1, IGFBP3, TOM1L2, ADGRV1, BEX2, NTF3, ARHGEF3, PALLD, LIN7A,
LSG1, PRPF31, FBLN5, MSL3B, ALK, RHPN2, KCNK6, GRHL1, ADAMTSL1, EGLN3, CLOCK, WNK3, NMNAT2, PWP2, FUT9, RECQL5, ARHGEF37, LRIG3, PELI1, APPL1, HARBI1, SDHAF1, OTOF, FAT2, PDGFA,
NKD2, TSC2, NFIB, ABCB7, ZNF566, NUP160, CLDN7, TGFB2, SLC4A10, C6orf132, PLEKHB1, ATP1A4, PROB1, TATDN1, COLGALT2, GIPC1, TSEN34, GPR107, ZNF215, SPOCK2, GPATCH1, MANSC1, RNF224, METAP2, ZNF383,
QRICH2, RNASE7, TSPAN15, TOGARAM1, GABRG1, IL6R, EID2B, LENG8, XYLT2, HEYL, EVPL, EFCAB13, CKB, PAIP2B, EPHX4, RHCG, AMPD3, MED12L, PRH1, CD200, CDC37L1, LOC102724560, ADGRF4, SLC39A11, IL1R1,
NCAM1, PDGFRL, MEST, AQP2, COL9A2, AQP11, C5orf63, SOWAHA, RABGAP1, NATD1, DNAI7, OGFOD3, TRHDE, ZNF418, KCNJ5, CACNG4, VAV1, TFPT, UTP23, ARHGAP8, KAT6B, SAMD4B, RIOK3, PATJ, ZNF35,
PTPN2, CLNS1A, OSBPL2, ZNF667, DYNLL2, NR1D2, AMZ1, ZNF780A, RASEF, HSD11B2, ATP2B4, GBGT1, EPCAM, CGN, PLAAT1, KDF1, ACKR2, TSPAN31, SHISA8, VAMP5, RHEX, CSAD, BCAM, ABLIM1, FAR1,
LENG9, CILP, MYH9, SOX2, UGT3A2, PWWP3B, ADRA2A, CAPN5, LMCD1, SLCO3A1, NOL4L, MAP6, JMY, SIX4, DMRTA1, HGS, UBR5, FZR1, MTMR1, SNX18, GALNTL6, COPS3, ZNF502, ZNF585B, PPP1CB,
SLC26A9, KRT8, PDZD2, MAPK8IP1, GVQW3, HEY2, ZNF630, ZER1, SERTAD3, GPR161, POPDC1, HPCAL4, RABGAP1L, KCNJ12, MAL2, OPHN1, SIPA1L2, USF2, BAG1, ZNF382, NHSL3, COL25A1, CASZ1, ZFP36, STK11,
WNT5A, MOB3B, GPR137B, NMU, TGFBR3, PLEKHG1, TTF1, FOXA2, REPS2, RCL1, PRIMA1, DUSP13A, RGS6, SGCD, ZNF829, TLCD1, SACK1H, SUSD3, TMEM54, ANGPT1, SUSD6, H1-10, C1QTNF2, UBALD2, JAK1,
BMF, RUNX1, ST6GALNAC1, WT1, ALG8, PPP1R15B, AVPR1B, TYW1B, ZNF559-ZNF177, FBL, FMN1, ACSS3, EID2, ERP27, SYT17, RIMS4, PRSS8, TOMM70, FRY, DOC2B, MARVELD3, CHRDL1, CDH18, NUDT12, ZNF527,
GSE1, PELI2, HOMER2, OVOL2, NXPH3, ZDBF2, ANKRD6, B4GALT5, DCHS1, UCKL1, AKR1E2, CCDC6, NKX2-8, RGPD1, MN1, IRF6, AKAP6, RORA, ZBTB33, USP44, BACH2, PRRG2, OCLN, SALL4, UVRAG,
GMIP, CCR1, ZNF461, CEBPA, ANKRD62, HACD2, MARK1, AGBL2, KCNQ3, GSAP, ZNF140, RIPK4, IFI44, LSM14B, SCD, KDR, IKZF2, LY75-CD302, GDAP1, TYW2, PTAFR, SMC4, UCK1, PGAP4, CUZD1,
FBLN1, ADRA1B, KIAA0040, PRRG4, POPDC3, FAM50B, AAMDC, BHLHE41, GRID2, ZNF404, SLC1A3, GPR162, PRSS23, PRG2, CDC50B, C20orf204, SPATA2, RGCC, COX7B2, THAP9, PCDH17, FGFR3, TRIM44, PAAF1, FAM24B,
SELENOI, FBN2, SOX11, GBP5, MYO5B, ZNF503, ADGRB2, SCUBE3, NFIX, CEMIP, SIM1, BLACAT1, ZDHHC11, GUCY1A2, GUCY1B1, VRK1, GXYLT2, GID8, GBP1, ZNF836, CCNJL, ASB5, VWA2, PARP14, TRIB2,
ZNF229, PLPPR4, ZNF582, MORF4L2, HEMK2, ADAMTS19, CFAP20DC, RAI14, DIO2, CABLES2, ZNF223, IGSF9, EXOC3, DTX3, ADAM23, KLC3, ANKRD31, DAPP1, UBE4B, TBC1D8, CEP192, SDR42E1, TMEM45B, PDZRN4, LTBP1,
THSD7B, DNAH11, PRLR, UBQLN4, AMOT, TMEM67, KLK8, OLFML2A, GNAS, STX16, BBOX1, DZANK1, CCSER1, SULF1, MS4A4E, RPS3, NFATC1, PYGO2, AIFM2, MARVELD2, CDH15, MPZ, RASL10B, RALGAPB, GCNT1,
GPX3, MSLN, CRYBG1, UBA2, JAG1, ASS1, MTOR, PAF1, CCDC91, HEATR4, NHSL1, ZFAT, PMP22, TLCD2, TC2N, RASSF9, HES2, GDPD5, PCDH7, CPTP, MELTF, IL36RN, ATP8B1, TSHZ2, HENMT1,
TRIL, DBN1, CENPVL3, C16orf96, OSBPL11, PHC3, MYO18A, PRICKLE1, FUZ, ULK4, NSUN2, ARHGAP29, CENPVL2, ANO1, CALHM2, STK38L, SCNN1A, VWF, KCNQ5, FAM124A, RNF114, GSC, STOX2, EMID1, DYRK2,
TBC1D5, CERS4, NFATC2, RAB11FIP4, SYT7, CLDN4, CCDC181, TIMM50, PTPMT1, MTCL2, SMPDL3A, PRRT3, ACOT8, MDGA2, PPL, URM1, SENP1, PSMD6, ADAP1, COPB2, SLC7A2, ZNF623, IFT57, SMIM29, MALL,
RSF1, TTPAL, KLF12, C2orf68, PLXNB1, PXDC1, UBE2H, MX1, MBOAT1, EIF3K, CDCP1, NGEF, SYT1, NPRL3, MPP3, BAG5, HCK, DMAC1, RBBP8NL, PIK3CB, DCAF12L1, LRRC4C, KIF13A, MMAB, ZKSCAN2,
EML4, FSD1, KIF3B, FAM13B, KLHL14, AUTS2, PUM3, CAPN13, KIAA1549L, PNMA1, ARFGAP2, MMACHC, DCHS2, HSP90AA1, DMD, FGFBP1, KIF1B, LIFR, CDKN2B, ENAH, FAM222A, KRT15, LINGO2, RASGEF1C, RNF125,
HMCN1, PACSIN1, FAM241A, CMYA5, KCTD21, EYA4, DYRK1A, TEK, LRRTM1, ATOH8, ZMYND15, SPINT2, S1PR5, DSPP, PALM, AKT3, CDKN1B, PRKCI, ITGB8, WFDC2, GPR87, PWWP2B, PROM1, ARFIP2, MAPKAP1,
DIRAS2, DMRT3, HDAC11, ACSM1, ZFP41, SPO11, GAS1, ACBD3, INTS13, PIPOX, KLHDC10, CBX1, MCOLN3, CCDC69, DDC, CD9, MPZL3, UPK1B, GMEB2, GLMN, NF1, SPTBN2, AFAP1, TMC6, STRBP,
SLC22A23, KRT13, UTS2R, CAPN9, EMX2, PTPN20, SLCO2A1, HDX, NRAS, NUDT16, DSC3, CSPG5, CCER2, ZC3H8, GRAMD2A, TSPAN13, DACT2, ECHDC2, EPHB2, TIMM10B, C19orf12, CD47, CDK3, LYPD6B, LMX1A,
TSKU, LOXL1, LRIG1, CDH23, RNF44, CRNKL1, BEX4, MTUS1, TUSC1, CSMD1, DDR2, B3GNT3, PRDM2, TRAF3IP2, KCNK15, DIPK1B, CXXC5, ARID1A, SUPT5H, FRAT2, LTF, EYA2, SLC34A2, MBOAT7, ATP2C2,
TEX11, DROSHA, MGAT5, RAI2, TAF12, ZBTB5, SIX2, PAK4, FOXD1, PIEZO2, SAMD9L, TDRD6, TRMT61A, TOX4, KLK6, ARHGDIB, TNS1, BPNT2, PRX, HMGCR, PTN, POLG2, BCL6, SLITRK3, STK31,
FHDC1, SOX17, RNF112, SIPA1L1, HEY1, RBM6, PUM2, NAV1, INPP5K, KALRN, ZNF740, IRF2BP2, FBXO32, SLC25A27, CLMN, PPP1R14A, FAXC, FRMD5, PTGR1, MAFG, SRGAP2, HS6ST2, CRIP2, SECTM1, STX19,
KCNB1, IL10RB, RNF144B, RIOX1, ZBTB35, CYP4B1, BUB1B-PAK6, FJX1, URI1, HSPA2, C19orf47, AP1M2, ZNF260, MLH1, COL26A1, F11R, PHF3, NEO1, UST, ZNF875, CATSPERT, ZNF467, SUSD2, TENM3, MYO10,
MAGEC1, EPHA4, MRPS35, BANK1, LPIN1, MTNAP1, CRABP1, TRAM1L1, DUS1L, RAD21, PRSS22, CDKN2A, PARD6B, CDV3, ZNF420, PRIM2, ZYG11A, UBAC1, ZNF311, MAP3K10, PLSCR4

Down-regulated or lower (993):
CSF2RA, DNER, CAB39L, GALE, SLC9B2, TMEM9, CSGALNACT1, GPRIN3, PRR14, DAPK1, HLA-DMB, DBNDD1, STK39, GAS2L3, HACD1, COL4A1, NALF2, FUT4, ZNF737, CYP2B6, GPER1, SSH2, PCSK9, SERPINB9, IL32,
LMF2, NAGA, ARC, CYFIP2, NQO2, TIMP1, SLIT3, ROBO3, TUBB6, SLC6A6, TMEM40, INPP4B, MRC2, NCEH1, CYP2C18, PRPS1L1, CTAGE8, CARMIL1, GLS2, CTPS2, NFATC2IP, RBM7, BIRC7, COBLL1, FNIP2,
CA4, DENND5B, HDAC4, CYP27C1, TMEM233, WSCD1, DBNDD2, TCAF2, JADE1, SMTN, ANKRD18A, CCL20, GDF5, HAS3, DCPH1, OPTN, KLHL8, LRRC61, ZNF597, IDH2, APBB1IP, NREP, NKX3-1, SBK2, OPN3,
C5, SLC17A3, CA9, RRAS, TNFAIP8, MLKL, SLC35G2, PRKCB, DMXL2, BIVM, STAT1, SLC12A4, ROCK2, EBI3, PSG4, AGPAT4, POLK, SCARB1, ETAA1, ZNF415, PITX2, TNFRSF6B, PDK4, CKAP4, LIX1L,
PECR, PAPSS2, KLHL7, CD70, PAQR4, RFWD3, MOB3A, CNPY4, TNFSF9, NIPAL1, ABCB8, CIB1, GSTM1, ARRDC2, GLRX, PPFIA4, CXXC1, ANKRD13B, FLNC, ZFP90, CALM3, RASSF2, PLEKHA1, SBSPON, PFKP,
HOGA1, GALNT1, BIRC3, NR2F2, NALF1, SHH, USP28, PIAS2, ACTC1, CDH5, PYGL, PM20D1, P3H1, ZBTB20, ARL8B, PLCB2, KCTD17, CYTL1, AP1M1, IRX6, MAP3K1, SGCA, SPMAP2, BCAN, SEPTIN2,
SPNS2, RBMS1, PRKACB, EDEM1, PPP1R9A, SHOX2, SAMD14, ANKRD44, COMP, PHKB, SNAPC1, MAP3K21, THBD, SEMA4B, GNG11, FKBP9, PTPN9, DGCR6L, DOCK2, SLC2A13, BAX, IRX4, SLTM, ALPK3, POGLUT3,
ZFP2, ALPK2, KITLG, AP1S2, SLCO4A1, SBNO2, DDX19A, KREMEN2, MNX1, M1AP, BCO2, GINS3, STOM, MSRB3, ZEB1, GPR176, TYMS, PTPRE, NKX2-4, RTTN, APOBEC3C, MITF, SEMA4F, ISYNA1, PRAG1,
STK32C, AP2A2, STS, TRPC4, CKM, LRCOL1, ERCC1, KLHL26, PHLPP2, SLC38A1, EVC2, PRKCQ, FKBP7, HNF1B, CCND3, SQOR, SLC9D1, SOCS6, ENG, OPLAH, SLC2A3, ZNF674, FA2H, PURG, SALL1,
ZNF799, SH3BP1, NFKBIE, PHF21B, ARHGEF9, DGLUCY, TFR2, KCNN4, TRIM6-TRIM34, NFKBIZ, KCNH8, FHIT, NT5E, BNIP3, PKHD1, SACS, MSRA, KLHDC7A, VSTM2B, SLC16A4, NLRP2, DIRAS3, GCNT2, LPAR5, TFPI2,
GSTO2, BST2, SPDL1, ADAM9, SRPX2, SGK3, RPSA2, PLXND1, SH2D3C, SUGCT, PARD6G, SLC12A3, ARHGAP17, ZNF114, PAQR7, MAFF, WASF3, EMP3, LHX2, SEMA3G, DPAGT1, ETV1, TMEM50A, PCDHB14, ERI1,
BMPR2, SLC20A1, LIN28A, VASP, MAP3K20, NCMAP, BNC1, RTL1, DLC1, ZMYND11, UBA1, VSIG10L, LRRC28, ZNF816, SEC31B, SPARC, NXPE3, STARD8, AASS, ZNF101, HAVCR1, ABCC5, SOAT1, PARG, NYX,
DSCAML1, PROK2, NINJ2, TM4SF4, EPG5, FGD6, ESPNL, APOBEC3G, ZNF813, SCN3A, AHNAK2, THBS2, NEBL, SPON2, SCG2, ARHGAP18, C8orf88, GRIN2D, SPHK2, PCOLCE, HOXB6, AEN, RAP1GAP2, ZNF888, ANXA4,
PICALM, MFAP5, TPM2, DNAH2, XPC, PPP2R5D, SOD3, NANOS3, EHBP1, FOXL1, DMBT1, SOX4, GLG1, SH3PXD2A, IDE, TGFB1I1, CCHCR1, MFSD12, SRR, SHISA2, PRXL2C, SLC16A3, PXMP2, SYT14, PTPRA,
BTG2, LAMA4, CNNM2, ZFP36L1, CYP27A1, STX2, SSBP4, SOCS2, TLX3, DISP1, MICAL1, IL27RA, DLX5, PIK3R6, SSH1, ZNF747, PRSS51, MGAT4C, HHAT, DIO3, NRN1, ZNF878, GATA3, PEAR1, VIM,
TFE3, OLR1, FAM107B, EOGT, CD248, AMPD2, PIP4K2B, TAGLN, RNASET2, MDM2, RAB11FIP5, SYT15, RPH3AL, CRYM, NECAB1, SLC17A1, STEAP3, CYYR1, PRODH, BOK, TAF3, TBL1X, RAI1, ITPR3, ZNF91,
AK4, ACP5, BARX1, COCH, FGD1, LRRC25, TEKTIP1, NKX2-5, DENND5A, TENT5A, CPEB2, CNTNAP1, SYAP1, DNAJC3, IGF1R, PHYHD1, C12orf56, PIGU, SNPH, CRYL1, HMSD, CDS2, KCNMA1, STC1, ST3GAL4,
TRAF5, KHK, NMT2, DZIP1, UPP1, SEMA6A, LZTS1, B4GALNT1, SLC39A10, CXCL5, RFLNB, MEIOC, PER1, FHOD1, SMAD2, ADAMTS9, ACLY, FLRT3, SYT16, RAD21L1, SPNS3, RFTN1, NR4A3, FANCI, DNAJC8,
TRIM9, KCNJ16, LAMC1, MALT1, SORBS3, TNFRSF19, CYB5B, FARP2, PLOD2, CT45A10, PFAS, MMP14, TM2D2, REEP2, XKR7, SCML1, ITGAM, COL4A2, DSG2, HYCC1, FTL, GLRB, TRIM49B, IL17RE, NUCB2,
IL4I1, PSG9, PAX3, PARD3, BIRC2, STARD9, DNAH5, NQO1, UHRF1, AMBP, ERLIN1, ECI2, ARL4A, TNFRSF11B, PCP4, AJAP1, CERK, RHOBTB1, AP2B1, DGKG, MAMLD1, NECTIN2, BCOR, CTC1, FERMT1,
POLH, SLC27A1, HMX3, ARHGAP21, MAN2B1, GPX7, PGBD5, CNGA1, KIRREL3, B4GAT1, LOXL2, ZNF43, PLA2G3, P3H3, PPP1R18, PCDHB13, SERPINF1, CAVIN3, FOXK1, ABR, NPTX1, KATNAL1, BFSP1, TGFBI, CLCN3,
TEX30, LRIG1, RIPK3, CILP2, SLC5A6, C1QTNF6, TBX15, EVC, VAX2, SMG6, SIDT2, KDELR3, PLAAT3, NUDT19, STAMBPL1, ALDH1A1, PUDP, GLB1L2, ATXN10, TM4SF18, HMX2, DYRK3, TAF7L, WASHC2A, SFRP1,
RAB8B, NRDC, MAPK8IP2, ECM1, KCTD14, ZNF653, CA5B, ZNF611, MTMR6, KCNH1, SGSM3, KLF6, DDIT4, TTLL12, PPME1, FOXE1, ACADSB, PAX2, MAGEB17, B3GNT4, TRDMT1, GULP1, PNPLA6, PROCR, DAB2,
SCIN, MAPK12, VAX1, ZNF69, SIRPB1, RAB3B, PITRM1, COL13A1, SNRPN, POSTN, LRATD2, POLR2A, OSBPL1A, SPRY2, TTBK2, ABCC4, IGSF9B, EIF2AK4, FKBP1B, RIN1, PPP1R9B, ONECUT2, ACTR3C, ZNF544, NUDT7,
COL1A2, OTX1, ALDH2, DZIP1L, ASTN2, XKR5, ST3GAL3, HBQ1, PLEKHA8, MSX2, RIMKLA, SLC25A30, CT45A1, SGMS1, ZBTB38, NLRX1, ZMYND12, CRYZ, STK32B, PCDHGA10, HOXA10, PCDHB16, MED14, PFKFB3, CITED4,
PIEZO1, PGAP6, ZNF823, LTBP4, FAM43B, MEGF8, SEC23A, INSL4, CNRIP1, DCLK1, ACAD8, ATP1B3, SMARCA4, TSPO, ZMAT3, EN2, TBX3, KANK2, HSD17B11, MMP16, NAGLU, BBC3, KMT2A, COL4A5, NNMT,
NKAIN4, TOX3, CCND2, PLXNB3, TWIST1, FKBP14, CDKN2C, ITPR1, PAQR8, TMEM252, NFAT5, GAS6, OAS3, WDR47, TJP2, VKORC1, ADRA1D, ITGB1, AVPI1, MAMSTR, DSE, SOX1, TMEM131, HOXB5, TAC4,
CPNE7, ELFN1, BMP8B, PHLDA1, MEAK7, SLC7A6, PLAC8, IFI16, H4C15, INPP5F, KLHL15, HOXA11, GABRB3, LRCH1, DHX32, ETHE1, TXNDC12, FGA, TMEM63B, ARSK, GYS1, HPSE, LARGE1, VASH2, MIMS2,
LACTB, DNMBP, PTPRH, SYTL3, TBC1D2B, ABCA7, SP8, ATP13A2, ZCCHC24, BCL2, TACC1, KCNK3, ZMYND8, TCF19, E2F7, IGFBP6, SESTD1, CREM, ASPHD1, ZNF100, BLID, PDE8A, PTGES3L, POU3F2, DPEP1,
LATS2, AKAP5, TPGS2, PSTPIP2, CLEC11A, ADGRE1, HYI, RHBDF1, RPS27L, SIGLEC5, FADS2, MPST, ENTPD1, SGIP1, TTC38, GPR63, KDSR, CARM1, IGFN1, DOCK5, COL5A1, FUCA1, TANGO6, RPS6KA5, BEGAIN,
MARVELD1, BHMT2, GASK1B, ARHGAP4, MAPRE2, DNAJC10, CDK2AP2, UNC13C, PPT2, FOXA3, ATP8B3, MT1G, PLAAT5, ARHGAP6, SUSD1, THSD1, PHF10, PIP4K2A, CRLF1, FOXC2, REXO2, CYP1B1, ERCC2, FLYWCH1, SATB2,
CYLD, FOSL1, ZNF730, STRIP2, PDK3, SH2B3, DEFB1, SPATA18, MAPDA, CCDC198, PRCP, PROSER2, SOHLH1, POU3F3, PHETA2, CREB5, TBC1D4, CNDP2, HIF1A, PDZK1IP1, NUP58, PCNA, EHD2, SPAG4, PARP11,
EIF5AL1, GPR3, CCDC92, TBXA2R, ZNF320, TM4SF19, MT1E, SVIL, LTBP3, PDE4D, CD99, C20orf96, CDK17, NEDD4, LAMA1, HYLS1, FIBCD1, TMEM52B, DTL, PLA1A, GRB14, ABCC2, ARPIN-AP3S2, SLC18A3, SLC4A2,
CAVIN2, DNAAF9, MYD88, CISH, PKN3, FGB, PON2, STK25, LDHD, GSTM4, GUCA1C, NRP1, SLC17A7, GAL3ST4, BCL11B, POLGARF, TMEM220, ZNF600, TRANK1, PRSS21, SRGN, TP53I3, PPP2R2C, PDE1A, PDE10A,
PARP3, MMP19, PTPN13, HS3ST3A1, AXL, SYNE1, LRRN3, ZDHHC14, TRIM55, APOBEC3D, PIK3R5, SNTB2, QNG1, ANXA6, B3GALT5, GRK5, SPART, LRRC34, MYLK, CMBL, SPINK13, PADI3, GGT1, PLA2G15, WIPI1,
NUMBL, TSPAN14, RGS2, SLC15A4, PRDM1, REEP6, ZNF665, SERF1A, VEGFA, BCKDHB, ABCA3, ARSL, IGSF5, SPRY1, TBX18, SIPA1, LBX2, GPR50, CHD9, ZNF580, ABCA12, ASB4, PEG10, C10orf143, TUBAL3,
RCC1L, TSHZ3, FRMD4A, PCDHB9, FTO, SLC38A5, SYDE1, SP9, CELF2, NLGN1, RGS5, KCNC4, RUNX3, INSYN2A, ERAP2, ARSA, CEP170, FBXO22, NKX6-3, MOCOS, ABCC3, ADGRG6, MT1A, TNFRSF14, MICA,
INSYN2B, HMOX1, TFB1M, POGLUT2, FXYD2, APAF1, CDPF1, CDH4, ADARB1, SEC61A2, TRPV2, SLC43A3, PHLPP1, STEAP1B, DMRTA2, PLD2, ITPRIPL1, ZNF318, ZNF785, MYO1D, BEAN1, CBL, ACADM, FGFR1, HOXA7,
PTPN3, RCN3, VARS2, LGALS12, DNAJC1, WHRN, TLNRD1, ANKRD16, P4HA1, FMNL2, WDR35, IKBIP, MOXD1, ZNF85, ARFGAP3, RGS17, ELOVL5, ZSWIM5, SDCBP, CNNM1, TTYH3, EREG, GRPR, CMIP, SESN1,
MYCBP2, KCP, CHST6, ACKR4, PIDD1, PIM2, TMIGD2, CXCL2, NRGN, ICAM5, CLDN2, ATP7B, ALCAM, RSU1, AMOTL1, ZNF212, CPE, PITPNM2
